LJP005 MCF7 3H-torin-2-10
Homo sapiens, Enrichr library LINCS L1000 Chem Pert

Set type: genes differentially expressed after treatment with a drug or compound
Resource: https://clue.io/

Up-regulated or higher (108):
ADGRL2 ADRB2 AKAP8L AKR1B10 ARID4B ATF3 BANK1 BHLHE41 CAPN3 CCL18 CCL19 CD24 CD38 CENPE CFH CLK4 CP CSGALNACT1 CSRP2 CXCL12 CXCL13 CXCL9 CXCR4 CYP1B1 CYTL1
DEPP1 DNTT EGR1 ELF3 ERAP2 FABP7 FGB GADD45B GNAI1 GOLGA8A GPX3 GREM1 GSTM1 GSTM2 GZMK H1-2 H2AC6 H2AC8 H2BC5 H2BC8 IFRD1 IGF2BP3 IGFBP3 IKBKB IL7R
INHBA ITM2C JUN KDM3A KIF5C KLF6 LAMP5 LBH MT1X MYC MYOF NEAT1 NEFL NPIPA1 NR4A2 NRIP1 NUDT9 NUPR1 OGA OSBPL1A P2RX5 PAN2 PDGFRL PHKA1 PILRB
PLOD2 PMAIP1 QDPR QPCT RASGRP1 RNASE4 RND3 RPS4Y1 SCUBE2 SERPINA3 SH3BGRL SLC38A1 SNHG32 SOX4 SRSF6 SRSF7 ST6GALNAC5 STX1A TAF1D TARBP1 TF THSD7A TMPRSS3 TPD52 TRBC1
TSC22D3 TUFT1 UCHL1 VEGFA VLDLR VWA8 ZBED2 ZHX2

Down-regulated or lower (72):
SERTAD2, SFTPB, TIMP3, HMGA2, SQLE, MNDA, KAZN, LMO2, PAK2, S100A7, PODXL, PHLDA1, SRGN, CDH11, RNASE1, SPINK1, COTL1, STS, RNF167, EFHD2, SIX2, HSPA8, IFITM2, VAMP8, MMP12,
AUTS2, CCND1, DUSP3, SPP1, SORBS2, ARHGDIB, TAGLN2, S100A9, TYROBP, B3GNT1, PKM, MAT2A, FOLR1, S100A8, RNH1, CAMK2N1, CEBPA, SNX11, RPS11, GSTA1, KIF20A, CX3CL1, ADAMTS5, RAB11FIP1, CDC25A,
FSCN1, NID1, IFITM3, RXRA, NDFIP1, NQO1, SCGB1D2, BASP1, GABRP, ALDH1A2, CKB, LIMA1, LPCAT1, FASTKD5, GCLM, SERPINB2, MUC1, PIK3C2B, RPS6KA2, NRP1, CD93, EPS8
